BRD-A24396574_celastrol_LNCAP_3_h_0.12_um
Homo sapiens, Harmonizome dataset LINCS L1000 CMAP Signatures of Differentially Expressed Genes for Small Molecules

Set type: small molecule perturbation
Association: gene-small molecule associations by differential expression of gene following small molecule perturbation
Measurement: gene expression by L1000 assay

Increased expression (41):
- 1060P11.3
- ADO (2-aminoethanethiol dioxygenase)
- CCND2 (cyclin D2)
- COL9A2 (collagen type IX alpha 2 chain)
- CRISPLD2 (cysteine rich secretory protein LCCL domain containing 2)
- DICER1 (dicer 1, ribonuclease III)
- FRZB (frizzled related protein)
- GSTT1 (glutathione S-transferase theta 1)
- HBD (hemoglobin subunit delta)
- HHEX (hematopoietically expressed homeobox)
- IFI27 (interferon alpha inducible protein 27)
- IFI6 (interferon alpha inducible protein 6)
- IGF1R (insulin like growth factor 1 receptor)
- IGFBP7 (insulin like growth factor binding protein 7)
- IGHD (immunoglobulin heavy constant delta)
- KRT23 (keratin 23)
- LGALS3 (galectin 3)
- LGR5 (leucine rich repeat containing G protein-coupled receptor 5)
- MAF (MAF bZIP transcription factor)
- MAFF (MAF bZIP transcription factor F)
- MDK (midkine)
- MMP7 (matrix metallopeptidase 7)
- MTSS1 (MTSS I-BAR domain containing 1)
- MXRA7 (matrix remodeling associated 7)
- NBL1 (NBL1, DAN family BMP antagonist)
- NT5E (5'-nucleotidase ecto)
- OLFM4 (olfactomedin 4)
- PLBD1 (phospholipase B domain containing 1)
- PTN (pleiotrophin)
- RBP1 (retinol binding protein 1)
- RGS1 (regulator of G protein signaling 1)
- RGS5 (regulator of G protein signaling 5)
- RNASE6 (ribonuclease A family member 6)
- RNF128 (ring finger protein 128)
- SCG5 (secretogranin V)
- SERPINE2 (serpin family E member 2)
- SLC37A4 (solute carrier family 37 member 4)
- SOX9 (SRY-box transcription factor 9)
- TGFA (transforming growth factor alpha)
- TIMP1 (TIMP metallopeptidase inhibitor 1)
- TMT1A (thiol methyltransferase 1A)

Decreased expression (39):
B4GALT1, CMAHP, PPFIA1, CUL4B, MAT2A, PRKAR1A, HOXC6, PDLIM5, JADE2, PRKCD, NONO, TPM4, RPL27A, TFAP2C, ETV1, YWHAZ, B3GNT1, COL1A1, C6orf62, EIF4G1, CARMIL1, GLUL, RPL38, OLFM1, REEP5,
ERAP2, TRAM1, CLIC4, SS18, EIF5, SRSF1, MBD2, RPS11, CDC25B, ELAVL1, SEPTIN2, LOX, CALR, SET
